Gene list: etiocholanolone-4764
Species: Homo sapiens
Database: Harmonizome dataset CMAP Signatures of Differentially Expressed Genes for Small Molecules
Set type: small molecule perturbation
Association: gene-small molecule associations by differential expression of gene following small molecule perturbation
Measurement: gene expression by microarray

Increased expression (98):
- ABCB6 (ATP binding cassette subfamily B member 6 (LAN blood group))
- ABCC3 (ATP binding cassette subfamily C member 3)
- ADAM20 (ADAM metallopeptidase domain 20)
- AIRE (autoimmune regulator)
- ASIC1 (acid sensing ion channel subunit 1)
- ATP10B (ATPase phospholipid transporting 10B (putative))
- BEGAIN (brain enriched guanylate kinase associated)
- C10orf95 (chromosome 10 open reading frame 95)
- C1QL1 (complement C1q like 1)
- CARD10 (caspase recruitment domain family member 10)
- CATR1 (CATR tumorigenicity conversion 1)
- CATSPERZ (catsper channel auxiliary subunit zeta)
- CBX2 (chromobox 2)
- CCDC198 (coiled-coil domain containing 198)
- CCKAR (cholecystokinin A receptor)
- CCL22 (C-C motif chemokine ligand 22)
- CDC25C (cell division cycle 25C)
- CEBPD (CCAAT enhancer binding protein delta)
- CHAC1 (ChaC glutathione specific gamma-glutamylcyclotransferase 1)
- CHI3L2 (chitinase 3 like 2)
- CNOT9 (CCR4-NOT transcription complex subunit 9)
- CPA4 (carboxypeptidase A4)
- CRMP1 (collapsin response mediator protein 1)
- CRTC1 (CREB regulated transcription coactivator 1)
- CSNK1G1 (casein kinase 1 gamma 1)
- CTIF (cap binding complex dependent translation initiation factor)
- DCLK2 (doublecortin like kinase 2)
- DUSP13B (dual specificity phosphatase 13B)
- ELOVL2 (ELOVL fatty acid elongase 2)
- ESR1 (estrogen receptor 1)
- ETV5 (ETS variant transcription factor 5)
- EVA1B (eva-1 homolog B)
- FGF18 (fibroblast growth factor 18)
- FGFR2 (fibroblast growth factor receptor 2)
- FRMD1 (FERM domain containing 1)
- FRMD4A (FERM domain containing 4A)
- GAP43 (growth associated protein 43)
- GK3 (glycerol kinase 3)
- GLRX3 (glutaredoxin 3)
- GNG13 (G protein subunit gamma 13)
- GNG3 (G protein subunit gamma 3)
- HIPK2 (homeodomain interacting protein kinase 2)
- HPGD (15-hydroxyprostaglandin dehydrogenase)
- HYAL3 (hyaluronidase 3)
- ICOS (inducible T cell costimulator)
- ID4 (inhibitor of DNA binding 4)
- IGHG1 (immunoglobulin heavy constant gamma 1 (G1m marker))
- KCNH2 (potassium voltage-gated channel subfamily H member 2)
- KCNMA1 (potassium calcium-activated channel subfamily M alpha 1)
- KDM5B (lysine demethylase 5B)
- KIF21B (kinesin family member 21B)
- KIT (KIT proto-oncogene, receptor tyrosine kinase)
- KMO (kynurenine 3-monooxygenase)
- LAMB4 (laminin subunit beta 4)
- LEFTY2 (left-right determination factor 2)
- LOXL3 (lysyl oxidase like 3)
- LRCH4 (leucine rich repeats and calponin homology domain containing 4)
- MAPK8 (mitogen-activated protein kinase 8)
- MAPK8IP3 (mitogen-activated protein kinase 8 interacting protein 3)
- MPO (myeloperoxidase)
- MTSS1 (MTSS I-BAR domain containing 1)
- NAG18
- NIPAL3 (NIPA like domain containing 3)
- NTRK2 (neurotrophic receptor tyrosine kinase 2)
- PDE8B (phosphodiesterase 8B)
- PML (PML nuclear body scaffold)
- POU5F1B (POU class 5 homeobox 1B)
- PRORP (protein only RNase P catalytic subunit)
- PTCRA (pre T cell antigen receptor alpha)
- PTGDS (prostaglandin D2 synthase)
- PTK2B (protein tyrosine kinase 2 beta)
- PTPRCAP (protein tyrosine phosphatase receptor type C associated protein)
- RHBG (Rh family B glycoprotein)
- RHEB (Ras homolog, mTORC1 binding)
- RPL10L (ribosomal protein L10 like)
- SGK2 (serum/glucocorticoid regulated kinase 2)
- SIPA1L3 (signal induced proliferation associated 1 like 3)
- SIX2 (SIX homeobox 2)
- SLC66A1 (solute carrier family 66 member 1)
- SPOCK3 (SPARC (osteonectin), cwcv and kazal like domains proteoglycan 3)
- SPON1 (spondin 1)
- SUGP1 (SURP and G-patch domain containing 1)
- SYNC (syncoilin, intermediate filament protein)
- TAF1 (TATA-box binding protein associated factor 1)
- TFAP2B (transcription factor AP-2 beta)
- TJAP1 (tight junction associated protein 1)
- TLE4 (TLE family member 4, transcriptional corepressor)
- TMCC2 (transmembrane and coiled-coil domain family 2)
- TMPRSS4 (transmembrane serine protease 4)
- TNFSF10 (TNF superfamily member 10)
- TRIM10 (tripartite motif containing 10)
- TSPAN9 (tetraspanin 9)
- UBE2I (ubiquitin conjugating enzyme E2 I)
- USP46 (ubiquitin specific peptidase 46)
- VCAN (versican)
- VN1R1 (vomeronasal 1 receptor 1)
- YY2 (YY2 transcription factor)
- ZNF44 (zinc finger protein 44)

Decreased expression (100):
- AMPD1 (adenosine monophosphate deaminase 1)
- APLP1 (amyloid beta precursor like protein 1)
- ARID3A (AT-rich interaction domain 3A)
- ATAT1 (alpha tubulin acetyltransferase 1)
- ATF7IP2 (activating transcription factor 7 interacting protein 2)
- B9D2 (B9 domain containing 2)
- CCDC69 (coiled-coil domain containing 69)
- CCDC85C (coiled-coil domain containing 85C)
- CCDC88C (coiled-coil and HOOK domain protein 88C)
- CCP110 (centriolar coiled-coil protein 110)
- CCRL2 (C-C motif chemokine receptor like 2)
- CD8A (CD8 subunit alpha)
- CHRNA9 (cholinergic receptor nicotinic alpha 9 subunit)
- CHST10 (carbohydrate sulfotransferase 10)
- CLCN2 (chloride voltage-gated channel 2)
- CLCN6 (Cl-/H+ antiporter 6)
- CLDN15 (claudin 15)
- CORO7 (coronin 7)
- CRYBB2P1 (crystallin beta B2 pseudogene 1)
- CSF1R (colony stimulating factor 1 receptor)
- CST6 (cystatin E/M)
- CYP1A1 (cytochrome P450 family 1 subfamily A member 1)
- CYP26B1 (cytochrome P450 family 26 subfamily B member 1)
- DGAT1 (diacylglycerol O-acyltransferase 1)
- DMTN (dematin actin binding protein)
- DNAJA4 (DnaJ heat shock protein family (Hsp40) member A4)
- DNM3 (dynamin 3)
- DNMT3A (DNA methyltransferase 3 alpha)
- DRD1 (dopamine receptor D1)
- DYM (dymeclin)
- DYSF (dysferlin)
- EGFL7 (EGF like domain multiple 7)
- ELOVL4 (ELOVL fatty acid elongase 4)
- ELSPBP1 (epididymal sperm binding protein 1)
- EN2 (engrailed homeobox 2)
- FFAR2 (free fatty acid receptor 2)
- FGL1 (fibrinogen like 1)
- GADD45G (growth arrest and DNA damage inducible gamma)
- GPR143 (G protein-coupled receptor 143)
- GPR27 (G protein-coupled receptor 27)
- GUCY1A2 (guanylate cyclase 1 soluble subunit alpha 2)
- H4C4 (H4 clustered histone 4)
- H4C5 (H4 clustered histone 5)
- HERC5 (HECT and RLD domain containing E3 ubiquitin protein ligase 5)
- HIRA (histone cell cycle regulator)
- HMOX1 (heme oxygenase 1)
- IDI2-AS1 (IDI2 antisense RNA 1)
- IFI27 (interferon alpha inducible protein 27)
- IFI6 (interferon alpha inducible protein 6)
- IGFBP6 (insulin like growth factor binding protein 6)
- INF2 (inverted formin 2)
- INPP5J (inositol polyphosphate-5-phosphatase J)
- IRF2BP1 (interferon regulatory factor 2 binding protein 1)
- LGALS4 (galectin 4)
- LINC01587 (long independently transcribed non-coding RNA 1587)
- LINS1 (lines homolog 1)
- LMNB1 (lamin B1)
- LOC100286895 (cell division cycle 27 homolog pseudogene)
- LOC100287590
- LOC390998
- LTBP2 (latent transforming growth factor beta binding protein 2)
- LY6G6C (lymphocyte antigen 6 family member G6C)
- MAST3 (microtubule associated serine/threonine kinase 3)
- MFGE8 (milk fat globule EGF and factor V/VIII domain containing)
- MTA2 (metastasis associated 1 family member 2)
- MYLK (myosin light chain kinase)
- NDUFAF5 (NADH:ubiquinone oxidoreductase complex assembly factor 5)
- NHERF2 (NHERF family PDZ scaffold protein 2)
- NNAT (neuronatin)
- NPTX1 (neuronal pentraxin 1)
- ONECUT1 (one cut homeobox 1)
- PARPBP (PARP1 binding protein)
- PGR (progesterone receptor)
- PLA2G4C (phospholipase A2 group IVC)
- PPP2R3B (protein phosphatase 2 regulatory subunit B''beta)
- PPP2R5B (protein phosphatase 2 regulatory subunit B'beta)
- PTPRS (protein tyrosine phosphatase receptor type S)
- RAB3IL1 (RAB3A interacting protein like 1)
- RANBP17 (RAN binding protein 17)
- RASSF8 (Ras association domain family member 8)
- RIN1 (Ras and Rab interactor 1)
- SERPINI1 (serpin family I member 1)
- SIPA1 (signal-induced proliferation-associated 1)
- SLC12A6 (solute carrier family 12 member 6)
- SLC16A4 (solute carrier family 16 member 4)
- SLC34A2 (solute carrier family 34 member 2)
- SLC38A12 (solute carrier family 38 member 12)
- SRD5A3 (steroid 5 alpha-reductase 3)
- STEAP4 (STEAP4 metalloreductase)
- STRA6 (signaling receptor and transporter of retinol STRA6)
- TIGD6 (tigger transposable element derived 6)
- TSGA10 (testis specific 10)
- USP6NL (USP6 N-terminal like)
- VEGFC (vascular endothelial growth factor C)
- VEZT (vezatin, adherens junctions transmembrane protein)
- ZNF204P (zinc finger protein 204, pseudogene)
- ZNF423 (zinc finger protein 423)
- ZNF532 (zinc finger protein 532)
- ZNF551 (zinc finger protein 551)
- ZNF862 (zinc finger protein 862)
